Organism: Mus musculus
Source: Enrichr library RNAseq Automatic GEO Signatures Mouse
Set type: genes differentially expressed between conditions of a GEO RNA-seq study

Up-regulated or higher (250):
Aarsd1, Abhd17a, Abhd8, Abracl, AC164883.2, Adra2c, Agap2, Agap3, Apba1, Arhgap44, Arhgdig, Arpc3, Atp5f1e, Atp5if1, Atp5mf, Atp5mj, Atp5mk, Atp6v1f, Atxn7l3, B4galt2, Baalc, Bacc1, Bbln, BC048546, Bcr,
Begain, Bloc1s1, Brsk1, Ca11, Hpca, Cacnb3, Cacng8, Camk2a, Camk2n2, Carmil2, Ccl27a, Cd72, Cdk5r2, Cdkn2d, Cend1, Cep170b, Chgb, Chrm3, Ckmt1, Cldn10, Cnih2, Cox5a, Cox6a1, Cox7c, Cox8a,
Cracdl, Ctxn1, Cxcl14, D430019H16Rik, Dact3, Ddah1, Ddn, Dlg4, Dlgap3, Dusp5, Dusp6, Dusp8, Dynlt1b, E130116L18Rik, Egr1, Egr4, Emx1, Ephx4, Epop, Exosc6, Fabp3, Fbxl15, Fbxl16, Fbxo2, Fbxo34,
Fhl2, Fjx1, Fkbp1b, Flot1, Fmc1, Fos, Fsd1, Fxyd7, Gadd45b, Git1, Gm10076, Gm10175, Gm11578, Gm12481, Gm12896, Gm13268, Gm15427, Gm15500, Gm20716, Gm34583, Gm4149, Gm42832, Gm7536, Gm8186, Gm9843,
Gmnn, Gmpr, Gng13, Golga7b, Gpr162, Gpr17, Gpr27, Gse1, Gstm5, Guk1, H2ac13, Hagh, Hcfc1r1, Higd2a, HIST1H2AP, Hpcal4, Hs3st4, Hsd11b1, Ier5, Inka2, Irgq, Itpka, Jph3, Junb, Kcnab2,
Kcnk2, Kctd1, Klk8, Lamtor3l, Lefty1, Lin7b, Lingo1, Lingo3, Lix1, Lrrc73, Lxn, Lynx1, Mamdc4, Map1a, Map3k10, Med10, Mgll, Mgst3, Mn1, Mras, Mrpl41, Mrpl53, Mturn, Ncs1, Ndufa1,
Ndufb4c, Ndufb9, Neurl1a, Neurl1b, Nicol1, Arc, Nptx2, Nr4a1, Nts, Palm, Pbx4, Pgp, Pip5k1c, Pisd, Pld3, Plk2, Pou3f1, Ppp1r3g, Ppp2r2c, Prr7, Psd, Psmb10, Rab15, Rab6b, Rasl10b,
Rasl11b, Rell2, Rgcc, Rims4, Cck, Rnasek, Rnf227, Rpl23a-ps3, Rpl27-ps3, Rpl28-ps1, Rpl35, Rpl9, Rprml, Rps27a-ps3, Sbk1, Scg3, Scg5, Scn1b, Sco2, Scrg1, Scrt1, Selenow, Serf1, Serp2, Sfxn5,
Sh3bp1, Shank2, Shf, Slc25a18, Smim13, Snph, Sptbn2, Srf, Ssbp4, Stac2, Stmn1, Stmn2, Stmn3, Stub1, Sult4a1, Tagln3, Tceal3, Thbs4, Timm8b, Tmem141, Tmem151b, Tmem158, Tmem181b-ps, Tmsb10, Tmsb10b,
Trappc4, Trim37, Trnp1, Trpc5, Tst, Ttbk1, Ttc9b, Tuba1a, Tuba4a, Tubb2a, Tubb2b, Tubb3, Uba52, Uqcrb, Vmn2r47, Vsnl1, Wnt10a, Wnt2, Wsb2, Yjefn3, Zc3h7b, Zfp365, Zfp428, Zfp771, Zmiz2

Down-regulated or lower (249):
A2m, Abca4, Abca8a, Abhd12b, Acacb, Ace, Acnat1, Acvrl1, Adgrf5, Aebp1, Ahnak, Aldh1a2, Amotl1, Amy1, Aox3, Aqp1, Arhgap28, Arhgap29, Aspg, Atp11c, Bdh2, Bgn, Bicc1, Bst2, Btaf1,
C1qtnf5, C4b, Cab39l, Calml4, Casp12, Cavin1, Cavin2, Ccdc162, Ccdc50-ps, Ccl19-ps4, Ccl21f, Cd74, Cdkn1c, Cfh, Cgnl1, Clca4a, Cldn2, Clec3b, Clic6, Cmah, Col3a1, Col4a4, Col4a5, Col8a1, Col8a2,
Col9a3, Colec12, Cox8b, Cp, Cped1, Crb1-ps, Crb3, Cyp1b1, Cyp27a1, Cytl1, Dab2, Dnah11, Drc7, Duxbl1, Ebf1, Ecrg4, Lbp, Eln, Elovl7, Eng, Enpp2, Entpd4, Entpd4b, Ephx1, Epn3,
Eps8l2, Esyt3, F11r, F5, Fadd, Fbln5, Fcgr2b, Fgl2, Flnc, Flt1, Fmod, Folr1, Folr2, Foxc1, Frem1, Gjb2, Gm10600, Gm11231, Gm11434, Gm11577, Gm13301, Gm13302, Gm13303, Gm14776, Gm15446,
Gm15807, Gm16867, Gm18537, Gm19202, Gm2163, Gm21663, Gm21680, Gm21778, Gm5859, Gm7347, H2-Aa, H2-Ab1, H2-Eb1, Heg1, Hrct1, Hspg2, Htr2c, Iapp, Ide, Ifi27l2a, Ifitm3, Igf2, Igfbp2, Iigp1c, Irag1,
Islr, Kbtbd12, Kcne2, Kcnj13, Kl, Krt18, Krt8, Lama5, Large2, Lef1, Lepr, Lgals3bp, Mdfic, Mecom, Mpp7, Ms4a6b, Ms4a8a, mt-Nd3, Myof, Nat8f3, Nek5, Nexn, Nid1, Oasl2, Ogn,
Onecut1, Or4e5, Otx2, Paqr5, Parp3, Pcdhb16, Pcdhb9, Pcolce, Pcolce2, Pear1, Phldb2, Plac9, Plcb4, Plce1, Plekhg1, Podxl, Pon1, Pon3, Potefam3a, Potefam3b, Ppp1r3b, Prc1, Prlr, Prom2, Prss41,
Ptgis, Ptprb, Pwwp4d, Ranbp3l, Rbm47, Rbp1, Rnf152, Rpl10-ps6, Scn7a, Scn9a, Sema3b, Serping1, Sfta2, Shox2, Slc13a4, Slc16a12, Slc16a8, Slc16a9, Slc22a8, Slc31a1, Slc38a3, Slc4a2, Slc4a5, Slc6a12, Slc6a13,
Slc6a20a, Slco1a5, Slitrk6, Smad6, Smim22, Sned1, Sostdc1, Spata6, Spef2, St6galnac2, Steap1, Steap2, Stra6, Sulf1, Sult1c1, Sult1c2, Syne2, Synpo2, Tafa4, Tas2r113, Tcf7l2, Tcfl5, Tes, Timp3, Tinagl1,
Tlx2, Tm4sf1, Tmem254, Tmtc4, Tns2, Tpm4, Trpm3, Trpv4, Ttr, Ucp2, Usp17la, Usp18, Uvssa, Vipr2, Vwa3a, Vwf, Wdr86, Wfdc17, Wfdc2, Zfhx3, Zfhx4, Zfp185, Zic1, Zic4

Set: Coolmps Single-Nuclear Captured Droplet-Based GSE150284 1
Study: GSE150284
